LJP005 HS578T 3H-mitoxantrone-10
Homo sapiens, Enrichr library LINCS L1000 Chem Pert

Set type: genes differentially expressed after treatment with a drug or compound
Resource: https://clue.io/

Up-regulated or higher (51):
- ADAM28 (ADAM metallopeptidase domain 28)
- ADRB2 (adrenoceptor beta 2)
- AKR1C1 (aldo-keto reductase family 1 member C1)
- AKR1C2 (aldo-keto reductase family 1 member C2)
- ALCAM (activated leukocyte cell adhesion molecule)
- ALOX5AP (arachidonate 5-lipoxygenase activating protein)
- ATP2B4 (ATPase plasma membrane Ca2+ transporting 4)
- C4BPA (complement component 4 binding protein alpha)
- CD36 (CD36 molecule (CD36 blood group))
- CDH1 (cadherin 1)
- CES1 (carboxylesterase 1)
- CLNS1A (chloride nucleotide-sensitive channel 1A)
- CMAHP (cytidine monophospho-N-acetylneuraminic acid hydroxylase, pseudogene)
- CP (ceruloplasmin)
- CX3CR1 (C-X3-C motif chemokine receptor 1)
- CXCL5 (C-X-C motif chemokine ligand 5)
- CYP4B1 (cytochrome P450 family 4 subfamily B member 1)
- FKBP1B (FKBP prolyl isomerase 1B)
- FLRT3 (fibronectin leucine rich transmembrane protein 3)
- G0S2 (G0/G1 switch 2)
- GAS6 (growth arrest specific 6)
- GPER1 (G protein-coupled estrogen receptor 1)
- HP (haptoglobin)
- ITM2A (integral membrane protein 2A)
- KCTD12 (potassium channel tetramerization domain containing 12)
- LAMP3 (lysosome associated membrane protein 3)
- LEPR (leptin receptor)
- LRRC17 (leucine rich repeat containing 17)
- LXN (latexin)
- MAGEA3 (MAGE family member A3)
- MAP1A (microtubule associated protein 1A)
- MICAL2 (microtubule associated monooxygenase, calponin and LIM domain containing 2)
- MYO1B (myosin IB)
- PAK1 (p21 (RAC1) activated kinase 1)
- PDGFRA (platelet derived growth factor receptor alpha)
- PTGS2 (prostaglandin-endoperoxide synthase 2)
- PVALB (parvalbumin)
- RABGAP1L (RAB GTPase activating protein 1 like)
- RNASE6 (ribonuclease A family member 6)
- SATB1 (SATB homeobox 1)
- SEL1L3 (SEL1L family member 3)
- SELENOW (selenoprotein W)
- SFTPB (surfactant protein B)
- SFTPC (surfactant protein C)
- SFTPD (surfactant protein D)
- SH3BP4 (SH3 domain binding protein 4)
- SHANK2 (SH3 and multiple ankyrin repeat domains 2)
- SMYD3 (SET and MYND domain containing 3)
- TFPI2 (tissue factor pathway inhibitor 2)
- TMT1A (thiol methyltransferase 1A)
- VOPP1 (VOPP1 WW domain binding protein)

Down-regulated or lower (55):
ABCC3 ATF3 AZGP1 BHLHE40 BST2 BTG1 CBR3 CCNF CDC25A CEACAM6 CHN1 DDIT4 DNAJB1 DUSP5 ECM1 EFNA1 FOSL1 GADD45B GPRC5A HBEGF HES1 IER2 IER3 IGFBP2 IRS2
ISG20 JUNB KLF2 LEF1 MAFF MAPKAPK5 MCL1 MGP MYC NFKBIA PDLIM3 PFKFB3 PHLDA1 RBMS1 RIPK4 RPP38 SAP30 SCUBE2 SLC5A3 TCF7L2 TFAP2C TFF1 TGIF1 TIPARP TRIP10
USP6NL VPREB3 WEE1 ZFP36 ZFP36L1
